Organism: Homo sapiens
Source: Enrichr library Disease Perturbations from GEO
Set type: genes differentially expressed in disease samples or models against controls
Resource: http://www.ncbi.nlm.nih.gov/geo/

Up-regulated or higher (291):
ABCB10 ACOD1 ACTR3 ADI1 AFG3L2 AGL ANKRD27 ANP32B ANP32E ANXA5 ARMCX6 ARPC1B ATP5F1A ATP5MC1 ATP5MJ ATP5MK ATP5PF ATRAID B2M BASP1 BEX1 BEX3 BLOC1S2 BLOC1S5 BLVRB
BMI1 BOLA3 BZW2 C1QBP CALM2 CBX3 CCL3 CCL4 CCNG1 CCT3 CDH1 CDK2AP1 CETN2 CKS1B CKS2 CLC CNRIP1 COMMD3 COMMD8 COPS2 COTL1 COX6B1 COX6C COX7A2 CPOX
CREG1 CSF2RB CTNNBL1 CTSG CUTA CXCL10 CYTL1 DAD1 DDX1 DECR1 DEK DKC1 DLK1 DNAJC6 DNAJC9 DUT EBPL ECHS1 EEF1A1P9 EEF1B2 EIF3CL EPCAM EPSTI1 ERH FABP5
FAM117A FANCL FAU FHL2 FTH1P5 FTL GAR1 GARS1 GCSHP5 GET1 GGCT GMNN GNG11 GNG5 GNL3 GPX1 GTF3A GTF3C6 H2AC19 H2AC6 H2AC8 H2BC12 H2BC12L H2BC5 H2BC7
H3C10 H4C3 H4C5 HACD3 HADHB HBA1 HBB HBD HBG2 HERC2P9 HES6 HIGD1A HK1 HLTF HMBS HMGN1 HSP90AA1 HSPA5 HSPE1 IFIT2 IFIT3 IFITM1 IFITM2 IFITM3 IL1B
IMPA1 ITGAE ITM2A JTB KIT LAMP1 LAPTM4B LBR LDHB LRRC47 LSM7 LXN MCM2 MCUR1 MDH2 MEST MFSD1 MINPP1 MIR663AHG MMADHC MORF4L1 MRPL3 MRPS24 MT-CO1 MT-ND2
MT-ND3 MT-ND4 MTHFD2 MYH10 MYL12B NARS1 NCOA4 NCOA7 NDUFA12 NDUFAB1 NDUFB9 NDUFS5 NET1 NHP2 NIPSNAP2 NME1 NMI NMU NOC3L NOL11 NOP10 NPTN NUP107 OAZ1 OST4
PCLAF PCNA PDCD10 PDLIM1 PF4 PF4V1 PGAM1 PIM1 PLIN2 POLE2 POLR2G POLR3GL PPBP PPIB PRDX4 PRG2 PRKAR2B PRPF19 PSMB5 PSMC6 PSMD14 PSMG1 PSTPIP2 PTGES3 PTX3
RAB10 RAC2 RAD51AP1 RAP1B RBBP7 RBX1 RFK RGS18 RNASE3 RPA2 RPL11 RPL19 RPL27 RPL34 RPL36A RPL39 RPL41 RPLP0 RPLP0P6 RPS11 RPS13 RPS16 RPS18 RPS19 RPS20
RPS24 RPS25 RPS27L RPS29 RPS3A RPS4Y1 RPS5 RPSA RTRAF RUMY4 S100A4 S100A6 SAT1 SDCBP SEC11A SELENOH SH3BGRL SLBP SLC40A1 SMIM15 SNRPD3 SNRPG SNX3 SOD1 SPCS1
SPCS3 SPINT2 SRGN SRI SRP9 SSR4 STRADB SUB1 TAGLN2 TALDO1 TBC1D8 TCEAL9 TFRC TM7SF3 TMA7 TMED9 TMEM14C TMEM230 TMEM258 TMEM69 TMSB4X TOMM5 TOMM6 TPI1 TST
TUBB6 TXN UBA2 UBB UBC UBE2C UBE2E3 UQCRH UROD VBP1 VCAM1 XK XPOT YBX1 YWHAG ZWINT

Down-regulated or lower (309):
CFAP20, AP3S1, MYADM, DUSP1, SKP1, ARRDC2, TMEM243, CSNK1A1, IGLL3P, LYZ, SLC20A1, RILPL2, NSA2, TMEM123, BTN3A2, CFD, FAM13B, HNRNPA0, PHB2, LCP1, ZMIZ1, PIK3R1, IFI44L, DKFZP586I1420, NBPF9,
YBX3, PNISR, RGS2, EVI2B, SARAF, RPS9, BLNK, RPL9, HNRNPA1, CAMLG, UHRF1, GAPDH, HNRNPA1P10, HLA-A, CD53, RPL22L1, ZNF266, ZMAT2, ARRDC3, MACROH2A1, CHST15, DDIT4, TSC22D3, GLRX, ATP5F1B,
PJA2, RPL14, CXXC5, EBF1, DNTT, MX1, TRIM73, ANKRD10, WASHC4, DPYSL2, IRF8, IER2, MDM4, SLC25A3, FOSB, NR3C1, NRIP1, HSP90AB1, OGT, TUBB, UBE2D2, PSME1, NOP53, DDX17, ZNF331,
ITM2C, MME, PSMB9, EEF1A1, DDX46, EIF3G, C6orf62, BTBD3, PIK3AP1, MZB1, PAN3, HIF1A, SRSF6, CRHBP, RPL10A, APEX1, RGS1, MAFF, NOTCH2NLA, METRNL, PROM1, ELANE, PABPC1, TPT1, MCEMP1,
PLAUR, HLA-DMB, HLA-B, SRSF7, S100A8, NPIPB5, HLA-C, DEFA4, CDC42SE2, ADD3, PAG1, CD81, RACK1, FTH1, XIST, BTG1, RPS12, RPL22, ATP5F1C, CXCL12, GPR183, FAM30A, EEF1D, PAX5, CDCA7L,
UXT, RPL5, MALAT1, SYNE3, ARHGDIB, CHD1, RPS3, ADAR, EMB, DDX39B, NEAT1, FAM161B, ADA, HSPA8, RASD1, RPS6, RPS15, PAIP2, KLF10, RAG1, EPB41L4A-AS1, NR4A3, LTF, OXA1L, SEC31B,
SDHAP1, RPL24, KLF4, LOC100510649, RPL17, SLC38A2, CD164, RPL30, RPL28, MS4A3, RPL31, HARS1, NACA, QARS, TIPARP, LOC100507625, MOAP1, ATF4, MYO5C, CXCL8, SLC25A5, RELL1, HNRNPA3, CXCR4, SEPTIN9,
ANKHD1-EIF4EBP3, SOCS2, SELL, ZFP36L2, GNA13, SMIM3, BCL11A, UFC1, ATP1B3, NR4A2, JCHAIN, RPS17, RPL15, NAP1L1, DEPP1, YWHAZ, TUBA1B, RPL13AP6, EIF3L, RPS14, CCNI, HPS4, HLA-DRA, HLA-DRB1, JOSD1,
EIF3H, VDAC2, BTAF1, HLA-DRB3, IFI30, PRR11, PXDN, HLA-DRB5, EEF1G, SATB1, LDHA, TUBA1C, RCC2, TCERG1, EDEM1, FLT3, PDE4B, DUSP6, P2RY14, HSPA1A, CYFIP2, YPEL5, SSR2, BACH2, PGF,
C12orf57, CTSL, RPL29, RCSD1, TUBA1A, SNRPB, MPO, VPREB1, UQCRC2, RPS26, EIF3E, LRRFIP1, RPL13A, EIF3K, ISG20, IER3, AREG, CD99, AKAP12, POU2AF1, EGR1, FOS, NREP, GDI2, TP53INP1,
EIF3D, EIF2S3, S100A12, MYCBP2, DDX5, LAPTM5, RPL4, ANKRD36B, RPL8, RPL10, RPS4X, ACTB, ELK3, LOC100272216, ANXA1, EIF2A, LTA4H, SORL1, VIM, TOP2B, GMFG, CELF2, CD9, GLA, ETF1,
SGK1, HINT1, IRF2BPL, LOC100131564, TRIM22, RPL13, ID2, CMTM7, DEFA3, TAF7, MAT2A, RPL7A, RPS14P3, PPP1R16B, PSMA6, DMXL1, IGLL1, SRSF5, EIF1, H3-3B, WDR45B, TENT4A, IMPDH2, TCF4, RPL3,
SLC25A6, S100A9, CD24, MCL1, MEF2C, MIR23AHG, VPREB3, CMTM8, LOC100508591

Set: myelodysplastic syndrome DOID-0050908 human GSE19429 sample 812
Study: GSE19429
